Organism: Homo sapiens
Source: CM4AI KOLF21J CRISPRi Gene Perturbation Atlas, Harmonizome

Up-regulated genes (296):
ABI3, ACAD11, ADAM2, ADAP1, ADGRG5, ADORA1, AFM, AGT, AKNAD1, ANKRD33, ANKRD61, ANXA8, AOC1, APBB3, APOL1, AQP4, ARSI, ASB15, ASRGL1, ATF7IP, BATF2, BBS1, BHLHA9, BHLHE40, BHMT2,
BNC1, BTN3A3, BTNL2, C11orf42, C11orf91, C16orf54, C19orf38, C1QTNF7, C4orf33, C5AR2, CACNB2, CACNG8, CALHM5, CARD16, CCL3, CCR8, CD19, CD68, CD8A, CD8B, CEP72, CFAP184, CFAP57, CFHR1, CFHR3,
CHI3L2, CHRNA6, CHST5, CLTC, CMTM2, CORO6, COX8C, CPLANE2, CSAG2, CTSO, CTU1, CXCL3, CYP2J2, DBH, DCST2, DERPC, DPEP1, DRD2, DRD3, DRD4, DUSP29, DUSP6, DUSP8, DYRK3, EBF3,
EFNA4, EGFLAM, EIF5AL1, ELF4, EOMES, EPX, EQTN, ERFL, ERVW-1, ETNPPL, F2, FAM131C, FAM167B, FAM227A, FAM43B, FAT2, FBLN7, FGF21, FOXD4L5, FOXG1, GABRR2, GCOM1, GDF10, GGT5, GH2,
GIPC3, GOLGA6C, GOLGA6L7, GPR149, GPR161, GPR34, GPRC5A, GRK7, H2BK1, HAS1, HHLA1, HK3, HLA-DQA1, HMGN5, HSPA1L, HSPA4L, HTR1B, HTR3C, HUWE1, IGSF22, IL37, INSL3, IRF7, IVD, KCNE2,
KCNT1, KIF19, KLHDC8A, KLK6, LAMA2, LCNL1, LDHD, LHX2, LINC02798, LNX2, LORICRIN, LPA, LRRC14B, LRRC71, LRRTM2, LVRN, LYNX1, MAG, MAGEB17, MAGEL2, MAPK12, MAPK15, MAPK4, MASP2, MATCAP2,
MATN2, MC1R, MPZL3, MS4A12, MYH3, MYOCOS, NFATC4, NKPD1, NLRP14, NLRP6, NOD2, NPB, NRXN2, NSD3, NSG2, NXPH1, NXPH4, OASL, OR10A2, OR2AG2, OR2B11, OR2D2, ORM1, OTOR, PAGE2,
PAGE4, PARM1, PCDHA1, PCDHB13, PCDHGA3, PDCD1LG2, PDLIM7, PECAM1, PGAM2, PHOSPHO1, PIERCE1, PITX2, PLA1A, PLCB2, PLEKHM2, PNLIPRP2, PON1, POU3F2, POU5F2, PPM1M, PPP1R14C, PRB2, PRDM7, PRICKLE4, PROCR,
PRSS50, PRSS54, PSG4, PTGER2, PYDC1, RAB5B, RABL2B, RAD21L1, RASGRF1, RAX, RGL4, RHCG, RHOXF2, RNASE6, RNF227, RPEL1, RTL5, RTN4RL1, SAMD11, SEPTIN12, SERPINB2, SERPIND1, SERPINI2, SHOX, SIM2,
SLC15A4, SLC16A11, SLC22A10, SLC22A16, SLC24A5, SLC25A34, SLC25A37, SLC2A4RG, SLC39A12, SLC39A5, SLC5A1, SLC5A9, SLC66A3, SLC6A17, SMCO3, SMTNL1, SNTN, SP7, SPATC1, STAB1, STAB2, STARD6, SUGP2, SULT1C3, SULT2A1,
TAF6, TAMALIN, TAS2R31, TAS2R43, TBC1D12, TBXA2R, TDO2, TET2, TEX101, TEX29, THTPA, TICAM1, TIMD4, TLR5, TM4SF18, TMC2, TMEM167B, TMPRSS12, TOPBP1, TREML1, TRIT1, TRMT61A, TRPC5OS, TXLNB, UGT1A8,
UNC93A, UROC1, UTS2, VGLL2, VIT, VSTM2L, WAS, WBP1L, WDR38, WDR87, WEE2, WNT4, YWHAB, ZBTB18, ZC3H11D, ZC3H12D, ZNF256, ZNF33B, ZNF529, ZNF627, ZNF841

Silenced gene: SMG6
